CRCGN017_MCF10A.WT.HP_24H:M03
Homo sapiens, Harmonizome dataset Carcinogenome Chemical Perturbation Carcinogenicity Signatures

benzofuran 11.42 um perturbation at 24 h in MCF10A.WT.HP (Carcinogenome)

Set type: small molecule perturbation
Association: gene-small molecule perturbation associations by differential expression of gene following small molecule perturbation
Measurement: gene expression by L1000 assay

Increased expression (12):
- DCUN1D4 (defective in cullin neddylation 1 domain containing 4)
- AGL (amylo-alpha-1,6-glucosidase and 4-alpha-glucanotransferase)
- PEX11A (peroxisomal biogenesis factor 11 alpha)
- CXCL2 (C-X-C motif chemokine ligand 2)
- EDEM1 (ER degradation enhancing alpha-mannosidase like protein 1)
- MAMLD1 (mastermind like domain containing 1)
- HERPUD1 (homocysteine inducible ER protein with ubiquitin like domain 1)
- KDM5A (lysine demethylase 5A)
- TIAM1 (TIAM Rac1 associated GEF 1)
- METRN (meteorin, glial cell differentiation regulator)
- CDCA4 (cell division cycle associated 4)
- NCKIPSD (NCK interacting protein with SH3 domain)

Decreased expression (12):
MSMO1, PCNA, HMGCS1, HSPA1A, C1QBP, NGRN, THAP11, DNAJC5, GOLPH3, LAD1, ACAA1, BRIX1
